Silenced gene: CCHCR1
Species: Homo sapiens
Database: CM4AI KOLF21J CRISPRi Gene Perturbation Atlas, Harmonizome

Up-regulated genes (274):
SESTD1, HTR4, DEGS1, CDH23, SPATA31E1, ASMT, GLT6D1, TUBB1, TC2N, SLC17A8, CLCNKB, ASCL2, CAPN14, EDC4, SLC32A1, OR52N2, SPRR2D, PTPN11, CACNA1I, SGCA, PAPLN, APOBEC4, OR2AT4, YPEL1, ROS1,
CARNS1, ADRA2A, TMEM196, EIF2B5, CXCL5, RALB, RWDD4, ACKR1, AANAT, PNLDC1, RCSD1, CNTLN, GPR137C, CLEC4C, MRPL4, INPP5F, SLC4A1AP, ECE2, MYH2, NPIPB9, SHOX, DDC, OAS3, ABHD15, BCL2L10,
GOLGA6L4, PRKAG2, LDHC, C5AR2, SELE, ATOH7, GFAP, GRIN2C, GRIN1, ZNF561, ANKRD55, CEP57, FLI1, DUSP9, CD1D, ERICH6, ATAD2, SART1, GC, TMIGD1, SLC6A17, RAMP2, LRRC32, FAM111A, LCT,
TRIR, PTGER3, SYNC, CLDN14, ARTN, ISLR, CCER2, NMUR1, MERTK, IKZF5, DEFB131B, OR1C1, BSX, ZFHX4, UBE2D1, TCEAL7, SYNGR2, TRPM1, SMPD3, UROC1, CHTF8, CHI3L1, TKTL1, LPAR5, MUC6,
PDZD9, OIT3, GH2, ERFE, P2RX7, PRSS53, TBC1D28, ZNF491, TMEM212, HYI, LRRC26, BCL2L1, KLK7, LOC124904542, LRRIQ1, IL5, THPO, CELA1, LYG2, CPSF7, KCNT2, GNAT3, RGCC, OOSP1, PSORS1C1,
HKDC1, APOBEC3H, SLC34A2, C1QTNF12, FAM149A, CACNA2D4, METRN, SLC10A4, CD160, FUT6, GPR37L1, NHLH1, SYT5, SLC22A9, UNC45B, PHF7, KL, CIMAP2, MUSTN1, GOLGA6C, GPR146, VAV1, CSMD3, KCNH6, UPK1B,
ERAS, THBD, CLIP4, PDE1B, GTF3C3, CYP2C19, CIMAP1D, NMT1, ERVW-1, ASS1, BPIFB3, KRT15, SMIM35, CEP57L1, WFDC8, KCNA5, SP100, AKR1B15, DRC11L, PLCG2, ZNF547, GTF2A1L, ALDOB, SLC18A1, STAB1,
CPO, GAD2, PITX3, PLAAT4, EFCAB9, GRM7, ENPP6, MYOC, SLC28A2, PHYHIPL, CD3E, NCAPH2, PAXIP1, MIPOL1, POLR1A, H2BW1, TTC21B, LCN15, SCRT1, NDRG1, SLC16A3, C15orf62, GOLGA7B, PRP4K, ERP27,
DRC5, RFPL2, CITED1, MCCD1, C8orf48, PRICKLE1, AOC1, DNAH8, LIF, YTHDF2, ARHGEF15, CD69, TRPM5, PRMT1, CORT, TNFRSF13B, HIP1, SH3BGR, LRRC57, THTPA, IL21R, UGT1A8, NPFFR2, ZNF488, CCL27,
ACER1, TRIM17, LDB3, DAW1, SPHKAP, DLX4, CHCT1, FICD, DNAAF3, CDYL, CHRNG, RGS11, OTOL1, KLHL10, C17orf107, MYOT, MSX1, ADCY5, NXPH4, GNS, SLC45A2, LOXL3, CATIP, ALPK2, TUBA8,
KLK4, ASB12, OR56A3, FRAT1, ULBP1, WLS, PJA1, NT5C3A, MYADML2, TAS2R46, OR56A1, ZNF703, CD1C, GPR150, HUS1B, PDIK1L, CPB2, PPP1R36, ASB6, TMEM31, NPIPA8, CHL1, EOMES, TNFSF15
